Organism: Homo sapiens
Source: Enrichr library L1000 Kinase and GPCR Perturbations
Set type: genes differentially expressed after knockdown, knockout, mutation or overexpression of the named gene
Resource: https://clue.io/

Up-regulated or higher (300):
FGF3, GH2, KRTAP1-3, RBM48, TLX1, CACNA1S, PLK4, OR52A1, KIR2DS5, HGC6.3, VN1R1, ZNF197, SLC25A1, ICA1, MTNR1A, B3GALT5, KCNMB2, ALDOAP2, LOC100507630, PDE1C, VWA7, MAP1LC3C, BICDL1, HOXA6, USP7,
GP6, MAP2K4, PTK2B, PBRM1, ZNF787, ROS1, FGF22, NYX, NEURL1, ASCC2, PIAS2, PRUNE1, BCL2L1, LOC100507009, RAX, CENPO, SPDL1, EEF2KMT, TRMT1, TPT1P8, LANCL1, OGA, CHRNA10, HPX, THAP3,
CTDSPL, CGREF1, DKFZP434A062, SBNO2, METTL25B, LMX1B, POFUT2, IDI2-AS1, RDH8, CCT8L2, AOC4P, HMGXB3, SIM1, CD44, KCND1, PDK3, NF1, FOXP3, DNAAF8, BCKDK, RAPSN, CMKLR1, CD244, PLBD1, OTUD7B,
EPB41L4A-DT, UNC5C, DALRD3, TUBGCP5, KDM4D, FOXE3, COX10, COL4A3, MASP1, TERF2IP, UBA6, PISD, RINT1, SUMO1, CCNT2, MYO15A, CACNG1, MBP, TBX6, ITGB3, ATF7, VPS9D1, HOXB3, CD226, IRGC,
NUDT7, LILRP2, OR7C1, CT62, IREB2, ANKRD55, ORAI3, GPR37L1, MEA1, DNAH3, SERPINA10, GPR85, TTC38, OCM2, MYL3, SLC5A4, TRPC7, OR7E156P, HBS1L, ZFHX2, MAGEL2, EIF4E2, ZNF473, RBMS2, FBXO4,
LRRC14, ACTB, PKNOX1, CPLX2, PAQR4, SCAND2P, MAP7, LOC100128640, FAM149B1, TXNRD3, CIAO1, CDK10, CD248, SCN2B, PTPN21, SPAG11A, CHMP1B, SSBP2, METTL2B, KLF8, SAA4, ABCF1, CNGB3, LOC100287483, DCAF17,
HEATR6, RPS2P45, DNAJC4, FBRS, GRIN2B, F11, EYA3, KIR2DL1, LOC100508797, LIME1, IQCK, ADAMTS13, DEFB126, CGGBP1, ARIH2, SAA3P, RUNX2, ELSPBP1, YIPF4, DVL3, AXIN1, RRP9, GLP1R, CFAP74, NDUFAF5,
RARB, PDE4DIP, RORC, CAV3, ZNF142, USP32, RBBP9, KIR2DL2, HSD17B3, CCR8, DNAJA3, DGCR11, RO60, SCIN, GPR45, PIP5K1A, VHL, PHLDB1, KRTAP2-4, C14ORF56, TAS2R14, SLC2A8, EHHADH, EXOG, NMRK2,
F2RL2, EFCAB6, C13ORF41, PPIAL4A, RFXAP, MRC2, GMEB1, SLC22A13, SGCB, ABCE1, IAPP, TRGV5, MFSD11, TMED7, SLC24A1, KCNB2, MATN3, LCN1, H6PD, MAL, PCDHGB6, GMNN, RNF40, KSR1, ST20,
KLHL22, ST8SIA3, ITIH3, RPSA, RIF1, BIRC7, POLR3C, TBX1, PRX, EXOSC9, DTNB, FAAH, DUSP13B, RFX3, PVT1, REEP2, IFT122, EPCIP, JHY, ZNF276, GAPDH, LOC100130331, CPN2, CCDC85B, CYSLTR2,
ADAM20, CRLF2, ACOX2, KCNQ1DN, CHRNA2, COPS7B, SPACA1, ALS2CL, ADARB2, UCP1, UTF1, AVIL, FRMD1, GRK2, EPO, CLCN1, PCDHGA11, PRKACG, DMPK, MYL10, IRF5, THPO, FAM182B, STARD8, PDX1,
ULBP1, SLC22A17, PDHB, FBXO40, C1orf159, POLR1F, PAX4, DUX1, RPL27, EIF5A2, ZNF205-AS1, RABGAP1, HRH2, NDNF, RHCG, ODAD2, LYPLA2P1, EGF, CRKL, HNF1A, SLC22A14, PRCC, TRAIP, PIWIL1, ZNF221

Down-regulated or lower (300):
RPL3, AAK1, SYCE1L, MTMR7, ATXN3L, PMS2P4, PSMD7, SMYD5, ABCD1, CCDC144A, LOC100130354, ENTPD7, POU3F3, RBM26, SMG6, PLCB2, FKBP8, NPPC, DHRS7, RCVRN, PSD4, HOXB8, PFDN1, FNTB, ATXN3,
GAD2, LOC730227, HMOX2, INVS, ZNF493, MC2R, MAP7D1, FARS2, TACR3, SEMA4G, FAM106A, GABRG2, CIZ1, PRSS53, OSBPL10, PLA2G2E, PSMA6, RPL5, BAIAP2, ZNF343, TOP1, ZCWPW1, CADM4, GJA9, DNAJC16,
LENEP, MAPK8, IL17A, HIC1, WNT10B, CNNM2, ZBTB7A, ATP5PB, PDC, AANAT, GTPBP1, ETV2, ABCC9, SMPD3, MLL4, QPCTL, DRD4, COG2, ANXA2, KEL, BAZ1A, PPY2P, ADAM5, CST5, PRKAA2,
PCDHB11, SLC25A4, ZNF432, ZBTB40, HCRT, ZFHX3, LIM2, EFCC1, NGDN, SMG7, RPS4X, DOT1L, GMEB2, ASF1B, LRP10, NSD3, IGKV1D-8, EFCAB11, GREB1, LTK, TSSK2, RRH, ATXN7L1, LOC100131825, ZHX3,
MIF, SLC25A21, PHF2, NSMCE4A, SCN7A, ARID3A, GABRQ, KIF24, NRL, TUBG1, CPLANE1, H2AP, IDH1, OR3A1, ASCL2, LOC157562, PKLR, TCL6, FRAS1, HTR3B, FASTKD2, EXOC6B, SLC35F6, RHOBTB2, EDA,
ESRRA, ARHGEF11, WDR7, TBC1D1, GGPS1, PCDHB12, COL19A1, INPP5B, PCDHB6, TFPT, TAS2R8, ZNF41, SAFB, HDGF, CEACAM5, MROH9, RBM34, LOC100127886, PSME2, ACOXL, NDST1, GRIP1, PSMA2, OR2J3, BTNL3,
FKBP4, SYNGR4, EXOSC2, SH2D3C, CXCR1, KCNA2, GPLD1, OR2J2, FAU, IL4, GLP2R, TTC22, RPS6, LIMK1, CABP5, H4C7, ZNF484, SPO11, GNAS, CCDC7, SNRNP25, ALX3, GLS2, ACTL7A, ZNF391,
MED13, CARTPT, STAMBPL1, CST8, DBP, MYT1L, CDKL5, PITPNM3, NDUFB4, FSTL4, PRMT7, FLJ13224, SLC18A1, N4BP2L2-IT2, GUCY1B2, RNF31, RBM22, KIAA1661, ST3GAL2, ZNF460, CHD9, DTX3, ATP11A, TMC7, LARP1,
YY2, GPR161, GALK1, TMEM212, SLC35F5, PRICKLE3, MED9, P2RX6, TCEA2, MAPK4, OPRK1, PRMT8, TRAF3, SPMAP2, TCF7L2, IL2, IL2RB, RBM19, KCND3, SMPD1, SNRPC, IL3, ZNF362, ADGRB3, KIAA0485,
OR7A10, TECPR2, CD63, PAPOLG, CDC14A, IFNW1, JAK3, SLC68A1, ABCD2, C14orf93, ITFG1, UBTF, ADAM19, SPRY4, RPL30, TNR, SIN3B, BMP8A, ESR2, NOS2, HR44, CSDC2, C3orf36, CDH20, GAS8-AS1,
EFNA2, CYSLTR1, ERBB2, IKZF3, ERICH1, PURA, DOC2B, SYDE1, SLC66A1, LRRC3, RETN, CCDC177, LAS1L, MACF1, DRD2, ACSL6, HBQ1, MEAK7, SLC5A2, ATP5F1A, KPNA1, PLEKHM1, ANKRD36BP2, PDE3A, PIK3R4,
TRPC5, CBLN1, SULT1E1, PDZD7, SIAH1, DRD3, ATP5IF1, LGALS13, OXT, CSF3, AGRP, ASIC4, RAB40AL, URGCP, NDUFB2, WNT6, GRIK3, WDR33, CSNK1A1, SOX21, PSG9, DBF4B, GCGR, TAF1A, NEUROD2

Set: MAP2K1 knockdown 96h HCC515
